Gene set: N-formylmethionylalanine
Species: Homo sapiens
Database: Enrichr library LINCS L1000 Chem Pert Consensus Sigs
Set type: genes differentially expressed after treatment with a drug or compound
Resource: https://maayanlab.cloud/sigcom-lincs/#/Download

Up-regulated or higher (248):
ABCC1, ABCC4, ACSL1, ADAM9, ADCY9, ADGRF5, AHNAK, AIM2, AK1, AKAP12, ANOS1, ANPEP, ANXA1, APMAP, APOBEC3B, APOBEC3G, ARHGAP29, ARHGAP6, ATP13A3, ATP2A1, ATP2C1, AXL, AZGP1, BAZ1A, BCL2L2,
BICD2, BID, CA12, CAPN2, CCDC86, CCL4, CCL5, CCNE1, CD52, CDC25B, CDC42EP4, CDC50A, CDH1, CDH6, CDKN1B, CEBPD, CENPE, CFD, CHMP4A, CKM, CLC, CLNS1A, CLTB, CNN3, COBL,
COL1A1, COL1A2, COL6A3, CRABP1, CRIM1, CRYAB, CSTA, CXCL12, DDB1, DEFA4, DEK, DHCR24, DHX9, DTX4, ECHDC3, EHD2, EIF5, EMP3, EPHA2, EPS8, EXT1, FEN1, FOLR1, FOSB, FSCN1,
GAB2, GABRE, GLIPR1, GLS, GNG11, GOLGA8A, GPR183, GPX1, GPX3, GSPT1, GYS1, GZMK, HBB, HBD, HHEX, HLA-DOB, HLA-DPA1, HLA-DQA1, HNMT, HSPA8, HSPB8, IFI44, IFI44L, IFRD2, INHBB,
INPPL1, IRF8, ISG15, JAG1, JCHAIN, KAZN, KCNS3, KCTD12, KCTD14, KDM6A, KIF23, KLK5, KRT15, KRT18, KRT7, LBH, LGR4, LIMCH1, LMNB2, LPAR6, LSM5, LTB, LYPD3, MAD2L1, MAF,
MAMLD1, MARCKS, MARCKSL1, MCFD2, MEX3D, MFSD1, MNDA, MRPL33, MS4A3, MSH2, MX1, MX2, MYO10, NAV2, NELL2, NEO1, NETO2, NFATC3, NFIB, NID1, NID2, NKX2-1, NOP16, NOP56, NPTX1,
NQO1, NRP1, NTS, NUP50, NXN, OBSL1, ODC1, ORC1, P3H2, PACSIN3, PAK1, PCNA, PDGFC, PDZK1IP1, PEG10, PFDN4, PGC, PHACTR2, PHLDA2, PIEZO1, PLK2, PLS3, PON2, PON3, POSTN,
PPFIA1, PRG2, PRKCI, PRSS21, PTP4A3, PTX3, RAD23B, RANBP1, RANBP2, RBM3, RBM47, RNASE6, RPIA, RPS17, RRM1, RRM2, RSF1, RTN2, RYR1, SCGB1D2, SELENBP1, SERPINB2, SERPINH1, SFTPA2, SFTPB,
SFTPD, SLC16A5, SLC19A1, SLC43A3, SLN, SOX11, SP3, SPEN, SPTSSA, STARD7, STEAP3, STK26, STX3, STX6, SUPT16H, SUPV3L1, SYNCRIP, TBC1D9, TBL1XR1, TCTA, TFB2M, TFPI2, TFRC, THAP12, THBS1,
TM4SF1, TMEM123, TMEM131L, TMSB15A, TMX1, TNNC2, TNNI2, TPD52L1, TRIM22, TRIP6, TTN, TUBB6, TXNDC9, UGP2, VEGFA, XCL1, ZBTB18, ZBTB20, ZEB1, ZMPSTE24, ZNF217, ZNF512B, ZNF544

Down-regulated or lower (246):
ABCB1, ACTA2, ADA, ADD3, ADPRM, AHNAK2, AKIRIN1, AKR7A2, ALDH1A1, ALDH1A2, ALDH1A3, AMACR, ANKMY2, ANO10, AP3S1, APOD, AQP9, ARHGAP32, ARL3, ATF3, AZIN1, BBOF1, BBX, BCAT1, BCHE,
BDH2, BGN, BHLHE41, BLNK, BMP6, BRD2, BUD23, C1QTNF3, CAPRIN2, CASP2, CCDC92, CCL18, CD9, CDC20, CDH19, CFH, CH25H, CHEK2, CHGB, CHI3L1, CHN2, CHST11, CLDN10, CLMN, CLN5,
CLU, CNOT4, COG2, COMP, COPS7A, CPM, CPNE1, CRYL1, CTH, CTSB, CTSK, CTSS, CXCL3, CXCL6, DACH1, DDIT3, DDIT4, DIO2, DLK1, DNAJC12, DUSP10, EAF2, ECM1, EDN3, EGR1,
EIF4EBP1, EMX2, ENPP1, EPHA3, ERAP2, ETHE1, F3, FABP5, FAM162A, FBN2, G0S2, GATA6, GATM, GEM, GGH, GLUL, GM2A, GMDS, GNAS, GPM6B, GPNMB, GPX2, GSN, GSTK1, GSTM3,
HES1, HEXB, HMOX1, HNRNPL, HSD11B1, HSPA2, IFT52, IGLL1, IL1B, IL1R2, IL1RN, IL2RG, INPP4B, INSIG1, INTS6, IRF1, JAKMIP2, JAM2, KHDRBS3, KLF10, KLF5, KRAS, LAGE3, LGR5, LMO2,
LPAR1, MAB21L2, MAGEA12, MAGEA3, MAP7, MCUR1, MFAP3L, MFSD6, MIA, MITF, MLF1, MMP12, MMP7, MNAT1, MOCS2, MREG, MSX1, MT1X, MXRA7, MYCN, MYO1D, NAP1L3, NKX2-2, NPRL2, NPY,
NPY1R, NR1D2, NR1H3, NRCAM, NRIP3, NSG1, NUDT9, OLFM4, OLFML2B, OXA1L, PALLD, PCDH9, PCK1, PCSK1, PDP1, PFKFB3, PIGT, PIN1, PLAT, PLPP3, PLTP, PNMA8A, PPP2R2B, PROM1, PRSS3,
PTGDS, PUF60, PWP1, RAB11FIP2, RAB15, RAB20, RAMP1, RARRES1, RBP1, REEP1, REG3A, RHOH, RPL39L, RPP38, RRAGD, RUNDC3B, S100A2, S100A8, SAT1, SATB1, SCARB2, SCG2, SCG5, SCRG1, SEL1L3,
SELE, SERPINA5, SERPINB1, SERPINB6, SESN1, SH3BGRL, SLC15A2, SLC1A4, SLC35E3, SLC38A6, SORD, SORL1, SPAG16, SPAG4, SPINK2, SRC, SRPX2, SSR3, SST, STX18, STXBP2, SYT1, TAC1, TANK, TMEM176A,
TMEM176B, TMEM47, TOX, TPD52, TRAF5, TSC22D3, TSPAN13, TSPAN3, TSPAN7, TSPAN8, TXNIP, UGDH, UPK1A, VWA8, WASL, WWOX, XPNPEP1, XPO7, ZC2HC1A, ZFP36L2, ZNF165
